6hr chlorpropamide
Rattus norvegicus, Enrichr library TG GATES 2020

Set type: genes differentially expressed in rat or human cells and tissues after a compound
Resource: https://toxico.nibiohn.go.jp/english/

Genes (42):
Fam13c, Ccnd1, Xpo1, Hsph1, Ak4, Odc1, Hsd3b7, Noct, Atp1b1, Topbp1, LOC102546992, Fasn, Zbtb20, Ablim3, Mrpl49, Acy3, Esm1, RT1-S3, Amacr, Mef2c, Prkcz, Hmgcs1, Ndufaf1, Msmo1, Glipr1,
Tmem164, Fer1l5, Idi1, Klf10, Sqle, Hamp, Slc16a6, Srxn1, Prkch, Jam2, Fgf21, Ildr2, Stbd1, Ccn2, Edil3, Egr1, Coa5
